Gene-1 Aeg-1 Cooperate Hepatocarcinogenesis GSE61875 3
Mus musculus, Enrichr library RNAseq Automatic GEO Signatures Mouse

Study: GSE61875
Set type: genes differentially expressed between conditions of a GEO RNA-seq study

Up-regulated or higher (250):
9030619P08Rik, Aacs, Abcc4, Ackr3, Acvr1, Adamts12, Adgrb3, Adgrv1, Aldh1b1, Angpt2, Apol10a, Asb4, B4galt1, B4galt5, Bard1, Baz1a, Bhlhb9, Bpnt1, C1qbp, C3ar1, Calcr, Capg, Ccne1, Ccr1, Cdh16,
Cdh18, Cdon, Cish, Col8a1, Comtd1, Cotl1, Cyp2b13, Dctd, Dop1b, Dsg1c, Eef1b2, Efnb2, Elapor1, Elf3, Fahd1, Fam185a, Fcer2a, Fhit, Fhod3, Flt4, Fyb2, Galk1, Gata4, Gga2, Gm10076,
Gm10275, Gm10288, Gm10335, Gm10600, Gm12191, Gm14400, Gm15421, Gm15427, Gm15500, Gm15710, Gm2163, Gm28042, Gm38393, Gm4149, Gm4332, Gm7536, Gm7652, Gm7887, Gm9625, Gm9794, Gsto1, Gucy2c, Gvin4, Hacd1, Hcar2,
Hey1, Hhex, Hp, Hrk, Idh2, Ikzf4, Ints13, Kcnj2, Klhl42, Kyat3, Lama4, Ldhd, Lgals1, Lrp2bp, Lrtm2, Ly6d, Lyve1, Mal, Mansc4, Map3k14, Mapre2, Mecr, Med21, Mif, Mmp12,
Morc3, Mup-ps20, Nat8f6, Nat8f7, Nfkb2, Nfkbiz, Nhp2, Noa1, Myc, Npepl1, Nphs1, Npm1, Npnt, Nrgn, Nudt11, Nup62cl, Nutf2, Onecut1, Orm3, P4ha2, Pabpc1, Pcdh17, Pclo, Pdlim4, Poglut3,
Poli, Ppl, Ppp1r15b, Prag1, Prok1, Ptges, Pycr3, Rack1, Rbm24, Rgs3, Rpl10a, Rpl10a-ps1, Rpl11, Rpl12, Rpl13, Rpl13a, Rpl14, Rpl15, Rpl17, Rpl18, Rpl18a, Rpl19, Rpl21, Rpl22, Rpl22l1,
Rpl23, Rpl23a-ps3, Rpl27-ps3, Rpl27a, Rpl28, Rpl28-ps1, Rpl29, Rpl30, Rpl31, Rpl32, Rpl35, Rpl35a, Rpl35rt, Rpl36, Rpl36a-ps2, Rpl36a, Rpl37, Rpl37a, Rpl37rt, Rpl38, Rpl39, Rpl39-ps1, Rpl4, Rpl5, Rpl6,
Rpl7, Rpl7a, Rpl8, Rpl9, Rplp0, Rplp1, Rplp2, Rps10, Rps11, Rps12, Rps12-ps3, Rps13, Rps15, Rps16, Rps16-ps2, Rps17, Rps19, Rps20, Rps21, Rps23, Rps23-ps1, Rps24, Rps25, Rps27, Rps27a,
Rps28, Rps3, Rps4x, Rps5, Rps6, Rps7-ps3, Rps8, Rpsa, S1pr2, Sec14l1, Serpina4-ps1, Serpinb1a, Sertad4, Sh3pxd2b, Siglech, Slamf8, Slc1a5, Slc25a19, Slc43a2, Smim22, Smpdl3b, Sms, Smyd2, Sox12, Stk39,
Sult2a7, Syngap1, Syngr1, Tafa2, Tbc1d4, Tcaim, Tinag, Tlr2, Tlr9, Tomm5, Ttc23, Tuba1a, Uba52rt, Uba52, Uchl3, Unc13b, Uqcr11, Vps13a, Wdr4, Wfdc15b, Ybx3, Zbed4, Zfas1, Zfp981, Zkscan5

Down-regulated or lower (250):
Aard, Abca8b, Abcd2, Abcg2, Acacb, Acox2, Acox3, Adgrf1, Adprh, Agfg2, Agtr1a, Ahsg, Alb, Angptl4, Ank, Apcs, Apoa1, Aqp9, Arsg, Tat, Atg101, BC024139, BC049352, BC089597, Bcl2l11,
Bmp10, C1rl, C8b, Capn8, Cpb2, Ccdc125, Ccdc162, Ccdc69, Ccnd1, Cct6b, Cdc42ep4, Cdip1, Ceacam2, Cenpa, Ces2b, Ces2c, Ces2e, Cfi, Chd3, Cib2, Col25a1, Commd10, Cpeb2, Cpm, Crygn,
Cyb561, Cyp27a1, Cyp2c67, Cyp2c69, Cyp2d37-ps, Cyp4a31, Cyp4a32, Cyp4f15, Cyp51, Cyp7a1, D130043K22Rik, Dhcr7, Dhrs1, Dnaja4, Dntt, E2f7, Ebpl, Eid2b, Entpd8, Epb41l4b, Ercc3, Exosc8, F5, Faap20, Fabp5,
Fam107b, Fbxo6, Fkbp5, Fn1, Frmd4b, Galnt7, Gamt, Gfra1, Gm10443, Gm14130, Gm20458, Gm28439, Gm3055, Gm3555, Gm4202, GM42742, Gm7984, Golim4, Gpc1, Gpld1, Gpr157, Grem2, Grpel2, Gtf2ird1, Hand2,
Hlcs, Hmgcs1, Hmgn3, Hnrnph3, Hpd, Hsd17b1, Hsd17b2, Hsd17b7, Hycc1, Iah1, Idi1, Idi1-ps1, Idnk, Il13ra1, Il6ra, Irf5, Itih1, Itih2, Kbtbd6, Kcp, Kif1a, Klf11, Klhdc2, Klk1b4, Lclat1,
Lipg, Lnx1, Lrrc4c, Man2c1, Matn4, Me3, Mpzl2, Mrgpre, Mt1, Mug1, Mup-ps6, Myh7b, Nab2, Ncald, Nfe2l3, Nipal1, Nkg7, Notum, Cnp, Ociad2, Ogfrl1, Olig1, Orm1, Pald1, Parp3,
Pck1, Pdzk1, Pfkfb1, Pglyrp2, Phf11c, Pigp, Pim3, Pla1a, Plac9, Plce1, Plcxd1, Plpp3, Pnpla5, Pnpla7, Pold4, Pou6f1, Ppp1r37, Prdx4, Prnp, Psmb10, Pzp2, Rasgef1b, Rasgrp2, Rcl1, Rdh16,
Retreg1, Rfesd, Rmdn2, Rnf225, Ropn1l, RP23-234F23.1, S1pr3, Sack1f, Sall1, Sc5d, Scamp1, Scap, Sdc4, Sdf4, Selp, Serpina1b, Serpina3k, Serpinf2, Serping1, Sgce, Sirpb1c, Slc19a2, Slc22a23, Slc22a28, Slc25a22,
Slc25a25, Slc25a34, Slc2a8, Slc60a2a, Slc6a12, Slc8b1, Slco1a1, Smim13, Snai2, Snx29, Sort1, Spp2, Sqle, Srd5a2, Srgap3, Srrm4, St3gal3, Stx4a, Stxbp6, Sult1b1, Sult5a1, Syap1, Taldo1, Tcf7, Tcp11l2,
Tent5c, Tk2, Tm7sf2, Tm9sf2, Tmco4, Tmem140, Tmem181a, Tsc22d3, Tspan9, Tstd1, Ttc39c, Ugt1a5, Ugt3a2, Ulk1, Vamp2, Vcpkmt, Vipr1, Wwtr1, Xlr4b, Xpa, Zc3h12d, Zfp281, Zfp36l1-ps, Zfp386, Zfp976
